Organism: Homo sapiens
Source: Enrichr library Disease Perturbations from GEO
Set type: genes differentially expressed in disease samples or models against controls
Resource: http://www.ncbi.nlm.nih.gov/geo/

Up-regulated or higher (220):
ACADM, ACER3, ACTR3, ALG8, AMIGO2, ANKRD20A9P, ANKRD36B, ANKS1A, ANXA4, ANXA7, APOBEC3B, AR, ATP1B1, ATP5F1C, BTBD3, C12orf75, C19orf12, C2CD4A, C6orf141, CARMIL1, CBX3, CCAR1, CCDC6, CCNYL2, CD24,
CD47, CDK2AP1, CEBPB, CLNS1A, COL4A1, CP, CRYZ, CTDSP1, CYFIP1, CYSTM1, DCAF6, DEGS1, DEK, DIP2C, DKFZP586I1420, DSG2, E2F3, EFNB2, EIF2AK1, EIF5B, ELOVL7, ENOPH1, EPCAM, ERBB4, ERH,
ERP27, ERV3-2, FAM110C, FAM171A1, FAR2P2, FKSG49, FNTA, FXR1, FZD3, GADD45A, GALNT1, GARS1, GCA, GINS1, GLDC, GLIS3, GLO1, GNG5, GTF3A, GTF3C6, H3P6, HDGF, HGSNAT, HIC2, HK2,
HMGCR, HNRNPA3, HOTAIRM1, HOXA3, HOXB3, HPS3, HSP90AA1, IAH1, IDO1, IER3IP1, IFITM1, IFITM3, IGF2BP2, IRF2BPL, IRS2, KPNA2, LAMA5, LAMP1, LDHA, LDHB, LEFTY1, LGALS3, LGR5, LGSN, LINC00621,
LINC00645, LMO3, LOC100505650, LOC100505776, LOC100505937, LOC100507328, LOC100508591, LOC100510649, LZTS3, MAP3K5, MCCC2, MELK, MFAP5, MPHOSPH8, MRI1, MRPL3, MRPL47, MT-ATP6, MT-CO1, MT-CO2, MT-CO3, MT-ND2, MT-ND4, MTIF2, MX2,
MYO5C, NARS1, NARS2, NCOA4, NCOA7, NDRG1, NDUFC2, NID2, NINL, NME7, NOP58, NPIPB5, NUCKS1, NUP107, NUP153, OPHN1, ORC6, PABPC1, PABPC3, PABPC4L, PAK1, PAX8, PCLAF, PCMTD1, PI4KAP1,
PIK3C2G, PIK3CA, PLSCR1, PPP1CB, PPP3CB, PREX2, PRKCI, PROM1, PRPS2, PRRC2C, PRXL2A, PSMA4, PTH2R, PTPRM, PTPRO, RAB10, RAB5IF, RBBP8, RBM6, RHEX, RHPN2, RNF183, RPL38, RPS13, RPS18,
RPS3, RSF1, SAMD12, SDCBP, SEC22B, SEC31A, SFN, SLIT2, SOCS3, SOD1, SOSTDC1, SPCS2P4, SST, STAU1, STK24, TENM2, TES, THAP12, THSD7A, TMCC3, TNFAIP2, TNFSF10, TOB1, TOMM5, TPK1,
TRAPPC8, TVP23B, UBAP2, UCP2, UGT2B17, UPF3A, VCL, VDAC3, VEGFA, VMP1, VPS52, WASF1, XAF1, YBX3, YWHAE, ZMIZ1, ZNF280B, ZNF558, ZNF638, ZWINT

Down-regulated or lower (380):
ACAD11, ACADVL, ACSL5, ACTA2, ACTB, ACTG1, ACYP1, ADD3, ALDH1A2, AMOTL2, AMT, ANAPC4, ANAPC5, ANKRA2, ANP32B, ARF4, ARFGAP3, ARGLU1, ARHGEF18, ARL6IP5, ARMCX6, ASRGL1, ATF4, ATP5MK, ATRAID,
BDH2, BEX3, BIRC2, BTAF1, C11orf96, C2CD5, C3, CAMLG, CAV1, CCN1, CCN2, CCNL2, CCT6A3P, CD63, CD81, CDK5RAP3, CHSY1, CIRBP, CKAP4, CLK1, COL1A2, COL3A1, COL5A1, COL6A3, COX4I1,
COX7A2, CPED1, CRNDE, CSRP1, CTSH, CTSK, CXCL12, D2HGDH, DCN, DDX17, DDX39B, DDX47, DDX5, DENND6A, DHX15, DLX5, DMTF1, DOCK5, DUSP1, DUT, DYNC1I1, EBAG9, EDNRA, EEF1A1, EEF1B2,
EEF1D, EEF1G, EEF2, EFHD1, EGR1, EIF3D, EIF3E, EIF3H, EIF3L, ELAPOR1, EMX2, ENOSF1, ENTREP1, ERRFI1, ESR1, F3, FAM111A, FAM13B, FAM156B, FAM169A, FAU, FDFT1, FGF9, FHIP2A, FJX1,
FLRT2, FOS, FOSB, FTH1P5, FTL, FYB2, GABRP, GALNT11, GAS5, GASK1B, GBE1, GCLC, GEM, GJA1, GLTP, GOLGA6L5P, GOLGA8A, GOLGA8H, GPRASP2, GTF2IP1, GUSB, H2BC21, H3-3B, HERPUD1, HIF1A,
HMGN1, HMGN2, HNRNPA1, HNRNPA2B1, HOXA10, HOXA9, HSPA1A, HUWE1, ID2B, IER2, IER3, IGFBP3, IGFBP7, IL1R1, ITGAV, ITM2B, JTB, KANK2, KCTD12, KHDC4, KLHDC2, LAPTM4A, LBH, LIMS1, LIMS3,
LIMS3-LOC440895, LUC7L3, LUM, MAFF, MAT2A, MATN2, METTL3, MICU3, MIR100HG, MITF, MKNK2, MMP26, MMP7, MORF4L1, MRFAP1, MRPS24, MSX1, MT-ND3, MYADM, MYL6, MYLIP, NACA, NACA4P, NBL1, NBPF14,
NBPF15, NBPF9, NDN, NDNF, NDUFB8, NDUFS5, NDUFS6, NISCH, NOP53, NOTCH2NLA, NPTN, NR2F2, NREP, NSA2, NSUN5P2, NXN, OAZ1, OGN, OLFML3, OSR2, P2RY14, PALLD, PAM, PAMR1, PAN3,
PAPSS1, PARK7, PCDH18, PDGFRA, PDLIM1, PEG3, PFDN5, PFKFB3, PGGHG, PGR, PGRMC1, PIGR, PILRB, PKDCC, PLEKHA1, PLPP1, PMEPA1, PNISR, PNN, PPIB, PSMB1, PTMA, PTN, PWWP3B, QARS,
RAB13, RAP1B, RASD1, RBBP7, RBM24, RBM5, RCN1, RGL1, RGPD8, RGS4, RND3, RPL10, RPL10A, RPL11, RPL13, RPL13A, RPL13AP6, RPL14, RPL15, RPL17, RPL19, RPL21, RPL22, RPL23A, RPL24,
RPL27, RPL28, RPL29, RPL3, RPL30, RPL31, RPL32, RPL34, RPL35, RPL36, RPL36AL, RPL37A, RPL39, RPL4, RPL41, RPL5, RPL6, RPL7A, RPL8, RPL9, RPLP0, RPLP0P6, RPLP1, RPS11, RPS12,
RPS14, RPS14P3, RPS15, RPS15A, RPS16, RPS17, RPS19, RPS2, RPS21, RPS23, RPS25, RPS27, RPS28, RPS29, RPS3A, RPS4X, RPS5, RPS6, RPS7, RPS9, RPSA, RSL24D1, RSRP1, SARAF, SAT1,
SAT2, SCGB2A1, SCML1, SDHAP2, SEC11A, SELENOW, SERINC5, SF3B1, SFRP1, SFRP4, SGK1, SGSM2, SH3YL1, SIDT2, SKP1, SLC25A36, SLC25A6, SLC40A1, SLC47A1, SLK, SLPI, SLTM, SMAD9, SMIM10L2B, SNRNP70,
SOX17, SPARC, SPARCL1, SPATA20, SPIN1, SRSF11, SRSF2, SRSF5, SRSF6, SRSF7, ST3GAL5, STX18, TAF1D, TCEAL4, TCEAL7, TCERG1, TCF4, TCIM, TCIRG1, TFPI2, TIMP2, TM2D3, TMA7, TMBIM4, TMEM123,
TMEM200A, TMEM258, TMSB10, TMSB4X, TOMM7, TPM1, TPT1, TRMT112, TSC22D1, TUBA1A, TXNDC5, TXNIP, UBB, UBC, UBE4A, UBR1, UCA1, UFM1, VCAN, VIM, VLDLR, WIF1, WNT5A, XIST, ZDHHC6,
ZFP36L2, ZNF266, ZNF721, ZNF83, ZRANB2

Gene set: endometrial cancer DOID-1380 human GSE17025 sample 847
Study: GSE17025
